# BRD-K52911425_-666_HT29_6.0_h_10.0_um

Organism: Homo sapiens
Source: Harmonizome dataset LINCS L1000 CMAP Signatures of Differentially Expressed Genes for Small Molecules
Set type: small molecule perturbation
Association: gene-small molecule associations by differential expression of gene following small molecule perturbation
Measurement: gene expression by L1000 assay

Increased expression (44):
1060P11.3, ANXA4, AQP1, BNIP3L, BRD8, CALCOCO1, CCDC28A, CCNG2, CTDSP2, DDAH2, DEPP1, DPYSL2, EDN1, EFNA1, ERBB2, ERBB3, F13A1, FOXO4, GNB5, HBP1, HSD17B11, IGF1R, INSIG1, JUP, KLF6,
KLHDC2, KLHL24, MAGED2, MAOA, MAPT, MVP, NET1, PDE4C, PYCARD, RAB40B, RNASE1, SELENOP, SH3BGRL, SOX4, SYF2, TMSB15A, TXNIP, UBE2B, WDTC1

Decreased expression (77):
ISG20L2 ENC1 PNP NOP16 FOSL1 HBEGF GRPEL1 DIMT1 RRP8 SRPRB PPIF TMEM109 GLIPR1 FHL2 ADM GTPBP4 CHD7 LOXL1 DPH2 YRDC CDC25A NXT1 ADORA2B RIOX2 PRMT1
RRP1B FJX1 PPRC1 DNAJB1 TSR1 MAK16 PER2 FABP5 NAA15 TEX10 CHERP NOC3L AMD1 NUP98 WDR3 ATR DDX39A PDSS1 SLC5A6 ENDOD1 RHOBTB3 CYP1B1 MYC PPAT NOL6
NOLC1 ODC1 ABCE1 TRIAP1 PRR7 HMOX1 TFRC SRM WDR43 SLC25A32 F12 EXOSC4 GRWD1 P2RX5 FAM216A COTL1 ME2 SPRR3 RPP40 CTPS1 PNO1 SRSF7 PFKP LTF NOP56
SPRY2 UCHL3
